Gene list: CPC015 ASC 24H-bisacodyl-10.0
Species: Homo sapiens
Database: Enrichr library LINCS L1000 Chem Pert
Set type: genes differentially expressed after treatment with a drug or compound
Resource: https://clue.io/

Up-regulated or higher (13):
DUSP3 HUS1 INHBE KCNJ12 MLEC MYL9 NPEPL1 NR4A2 PTMA REEP4 TCF12 XK YRDC

Down-regulated or lower (30):
AGXT, AK2, AMACR, ASAP3, BFAR, BLMH, BMAL1, BRAP, BUB1, C6orf62, CSNK2A1, DLEC1, ESR1, FXR1, GPATCH8, H2AC11, HRH3, ICAM3, ITGB3, MFSD1, NFX1, NR2F6, NTRK2, PAK4, PMPCA,
PNLIPRP2, PRKACA, RARB, RRP12, ST3GAL6
